Organism: Homo sapiens
Source: Harmonizome dataset Tahoe Therapeutics Tahoe 100M Perturbation Atlas
Set type: drug perturbation
Association: gene-drug perturbation associations by differential expression of gene following drug perturbation
Measurement: gene expression by RNA-seq

Increased expression (100):
- HSP90AB1 (heat shock protein 90 alpha family class B member 1)
- PEG10 (paternally expressed 10)
- ZNF292 (zinc finger protein 292)
- ENAH (ENAH actin regulator)
- HNRNPU (heterogeneous nuclear ribonucleoprotein U)
- TSC22D2 (TSC22 domain family member 2)
- FUBP1 (far upstream element binding protein 1)
- USP25 (ubiquitin specific peptidase 25)
- PDGFC (platelet derived growth factor C)
- NTM (neurotrimin)
- ACTR3 (actin related protein 3)
- BCLAF1 (BCL2 associated transcription factor 1)
- MED13L (mediator complex subunit 13L)
- ZFAND3 (zinc finger AN1-type containing 3)
- USP3 (ubiquitin specific peptidase 3)
- THBS1 (thrombospondin 1)
- PPP1R12A (protein phosphatase 1 regulatory subunit 12A)
- NPM1 (nucleophosmin 1)
- CAMTA1 (calmodulin binding transcription activator 1)
- HSP90AA1 (heat shock protein 90 alpha family class A member 1)
- MTF2 (metal response element binding transcription factor 2)
- HSPD1 (heat shock protein family D (Hsp60) member 1)
- ZNF608 (zinc finger protein 608)
- INTS13 (integrator complex subunit 13)
- CDK6 (cyclin dependent kinase 6)
- KLF7 (KLF transcription factor 7)
- ELF2 (E74 like ETS transcription factor 2)
- BRMS1L (BRMS1 like transcriptional repressor)
- WDR43 (WD repeat domain 43)
- SMG1 (SMG1 nonsense mediated mRNA decay associated PI3K related kinase)
- TMEM64 (transmembrane protein 64)
- PPP3CA (protein phosphatase 3 catalytic subunit alpha)
- NDUFV2 (NADH:ubiquinone oxidoreductase core subunit V2)
- CRY1 (cryptochrome circadian regulator 1)
- NCKAP1 (NCK associated protein 1)
- TPM3 (tropomyosin 3)
- ANXA5 (annexin A5)
- ELOVL5 (ELOVL fatty acid elongase 5)
- SFRP4 (secreted frizzled related protein 4)
- MKLN1 (muskelin 1)
- RHOH (ras homolog family member H)
- HDAC9 (histone deacetylase 9)
- TRIO (trio Rho guanine nucleotide exchange factor)
- LUC7L3 (LUC7 like 3 pre-mRNA splicing factor)
- MEMO1 (mediator of cell motility 1)
- PSMD14 (proteasome 26S subunit, non-ATPase 14)
- NFAT5 (nuclear factor of activated T cells 5)
- SEMA3C (semaphorin 3C)
- BZW1 (basic leucine zipper and W2 domains 1)
- YWHAQ (tyrosine 3-monooxygenase/tryptophan 5-monooxygenase activation protein theta)
- PTPN11 (protein tyrosine phosphatase non-receptor type 11)
- SFPQ (splicing factor proline and glutamine rich)
- PLK2 (polo like kinase 2)
- EWSR1 (EWS RNA binding protein 1)
- TMEM123 (transmembrane protein 123)
- DNAJC5 (DnaJ heat shock protein family (Hsp40) member C5)
- MTPN (myotrophin)
- EPRS1 (glutamyl-prolyl-tRNA synthetase 1)
- PUM1 (pumilio RNA binding family member 1)
- RYBP (RING1 and YY1 binding protein)
- WDR26 (WD repeat domain 26)
- RFX7 (regulatory factor X7)
- QKI (QKI, KH domain containing RNA binding)
- HEY1 (hes related family bHLH transcription factor with YRPW motif 1)
- ZNF711 (ZFX family zinc finger ZNF711)
- CCN2 (cellular communication network factor 2)
- FERMT2 (FERM domain containing kindlin 2)
- NUP153 (nucleoporin 153)
- HIF1A (hypoxia inducible factor 1 subunit alpha)
- POLR2B (RNA polymerase II subunit B)
- HNRNPA2B1 (heterogeneous nuclear ribonucleoprotein A2/B1)
- UBE2D3 (ubiquitin conjugating enzyme E2 D3)
- HNRNPM (heterogeneous nuclear ribonucleoprotein M)
- SET (SET nuclear proto-oncogene)
- RNF145 (ring finger protein 145)
- ZFP36L1 (ZFP36 like 1 zinc finger CCCH-type)
- HNRNPK (heterogeneous nuclear ribonucleoprotein K)
- RIPK2 (receptor interacting serine/threonine kinase 2)
- SOD2 (superoxide dismutase 2)
- ADAM17 (ADAM metallopeptidase domain 17)
- ANKRD33B (ankyrin repeat domain 33B)
- SAMD4B (sterile alpha motif domain containing 4B)
- USP24 (ubiquitin specific peptidase 24)
- HNRNPR (heterogeneous nuclear ribonucleoprotein R)
- SERBP1 (SERPINE1 mRNA binding protein 1)
- UBP1 (upstream binding protein 1)
- VAPA (VAMP associated protein A)
- NR2F1 (nuclear receptor subfamily 2 group F member 1)
- XPR1 (xenotropic and polytropic retrovirus receptor 1)
- NDC1 (NDC1 transmembrane nucleoporin)
- NSUN6 (NOP2/Sun RNA methyltransferase 6)
- YARS1 (tyrosyl-tRNA synthetase 1)
- BTG3 (BTG anti-proliferation factor 3)
- SETD2 (SET domain containing 2, histone lysine methyltransferase)
- CSE1L (chromosome segregation 1 like)
- NEBL (nebulette)
- PDCD5 (programmed cell death 5)
- RB1CC1 (RB1 inducible coiled-coil 1)
- USP14 (ubiquitin specific peptidase 14)
- TUT4 (terminal uridylyl transferase 4)

Decreased expression (100):
CADM2, VIM, IMMP2L, TMSB10, PCLO, GPC3, COL11A1, GAPDH, TOP2A, ERBB4, PCDH9, ADGRL2, HSP90B1, PTMA, ADGRV1, UACA, RPS16, RAD51B, MKI67, CDH10, ARL6IP1, CENPF, KDM3A, FTL, BMPR2,
GNAS, RALGAPA1, CTNNA2, CALR, DEK, PHIP, NUCKS1, TUBA1B, PARD3B, CTNNA3, RPLP1, CDH19, ZC3H12B, RPS6, RBMS3, HS3ST5, COL3A1, CEP350, ANXA2, ARHGAP15, CUX1, S100A10, TRPS1, CKAP2, KDM2A,
NHSL1, KDM5B, RASAL2, HMGB1, RPS8, HSPA5, HSPB1, IGF2BP2, LDHA, SGO2, FAM177A1, SEMA3A, RPL35A, HCN1, ZC3HAV1, ATXN2, SAMD4A, USP34, AHNAK, BNIP3, RPL37A, RPL12, CENPE, PCDH7, PROS1,
MAP3K2, AGAP1, BLTP1, ARHGAP24, SFTPA2, RPL31, MARCHF6, ALDH1A1, BMPR1A, ARID2, KTN1, SOX2, NACA, BIRC6, MORF4L2, ZNF638, RREB1, NIPBL, TPT1, NXN, MARCKS, LAMP2, LMAN1, P4HA1, DOCK5

Gene list: Benproperine (phosphate)_NCI-H661
Benproperine (phosphate) perturbation in NCI-H661 cell line (Tahoe Therapeutics)
